# LJP005 SKBR3 3H-NU-7441-10

Organism: Homo sapiens
Source: Enrichr library LINCS L1000 Chem Pert
Set type: genes differentially expressed after treatment with a drug or compound
Resource: https://clue.io/

Up-regulated or higher (49):
H2AC6, H2BC12, SPTLC2, UGT2B28, HLA-DQA1, CDKN1A, NEBL, SF3B1, GRB7, P4HB, FCGBP, CIRBP, GALC, CCNG2, TOB2, TNC, GMDS, IFITM1, H1-2, TNFAIP3, MAN1A1, IGFBP2, MAN2A1, MDFIC, MMD,
SAT1, TNNT1, NFKBIA, HSPA6, TIPARP, SNX11, H2BC12L, NRCAM, FOXO3, INSIG1, EDNRB, CD36, KDM3A, GNG11, REG1A, CRIP1, IL13RA2, FOSB, PECAM1, EGR1, BNIP3L, TMEM47, CDKN1C, REG3A

Down-regulated or lower (43):
- BHLHE41 (basic helix-loop-helix family member e41)
- CD177 (CD177 molecule)
- NKX3-1 (NK3 homeobox 1)
- SET (SET nuclear proto-oncogene)
- IGLJ3 (immunoglobulin lambda joining 3)
- JCHAIN (joining chain of multimeric IgA and IgM)
- BPIFA1 (BPI fold containing family A member 1)
- IGHM (immunoglobulin heavy constant mu)
- MYC (MYC proto-oncogene, bHLH transcription factor)
- PLAC8 (placenta associated 8)
- TSPAN8 (tetraspanin 8)
- FHL2 (four and a half LIM domains 2)
- CDC42SE1 (CDC42 small effector 1)
- ANK3 (ankyrin 3)
- SFN (stratifin)
- STEAP1 (STEAP family member 1)
- IGLV3-19 (immunoglobulin lambda variable 3-19)
- PTGES (prostaglandin E synthase)
- FXYD3 (FXYD domain containing ion transport regulator 3)
- DENND2D (DENN domain containing 2D)
- TRIM14 (tripartite motif containing 14)
- CCL2 (C-C motif chemokine ligand 2)
- IGL (immunoglobulin lambda locus)
- DEGS1 (delta 4-desaturase, sphingolipid 1)
- LAMB3 (laminin subunit beta 3)
- FOLH1 (folate hydrolase 1)
- KRT8 (keratin 8)
- MPZL2 (myelin protein zero like 2)
- TRIB3 (tribbles pseudokinase 3)
- CD9 (CD9 molecule)
- MME (membrane metalloendopeptidase)
- FBLN1 (fibulin 1)
- IGHD (immunoglobulin heavy constant delta)
- IGLV1-40 (immunoglobulin lambda variable 1-40)
- IGKC (immunoglobulin kappa constant)
- IGKV4-1 (immunoglobulin kappa variable 4-1)
- CYCS (cytochrome c, somatic)
- HLA-DQA1 (major histocompatibility complex, class II, DQ alpha 1)
- CBX3 (chromobox 3)
- DTX4 (deltex E3 ubiquitin ligase 4)
- IGKV1-5 (immunoglobulin kappa variable 1-5)
- EPB41L1 (erythrocyte membrane protein band 4.1 like 1)
- POU2AF1 (POU class 2 homeobox associating factor 1)
